Tet1 (DataSet_11_213)
Mus musculus, KnockTF

Method: differential expression after knockdown or knockout of a transcription factor or cofactor; direction is not given

Most changed genes, in the source's order (200):
Krt18, Krt8, Rnf128, Anxa3, Tagln, Phldb2, Cldn7, Accsl, Plin2, Taf7l, Pdcl2, Srgn, Rasef, Krt19, Nupr1, Prdm14, Slc25a24, Krt7, Thbs1, Mcf2, Phlda1, Cryab, Perp, Sfn, Col4a2,
Tinagl1, Rbm46, Prmt8, Morc4, Znf41-ps, Dusp4, Jun, Ap1m2, Ca4, 9130008F23Rik, Sox17, Prss8, Lgals1, Tmcc3, Pmaip1, Crlf1, Tet1, Trh, Zc3h12c, 2200002D01Rik, Macc1, Serpinh1, S100a6, Lrrc34, Baz1a,
Procr, Dusp6, Mical1, Acta1, Smim3, Tacstd2, Gsn, Apobec3, B2m, Clu, Hck, Cadps2, Cxcl16, Mal2, Hspa1a, Nostrin, Ttc9, Itga8, Csn3, Col4a1, Capn2, Rerg, Gli2, Hmga2, F3,
Amn, Cdc50b, Cdh9, Bmper, Crct1, Cyba, H2-Q2, Marveld2, Sos2, Khdc3, Plaur, Gstt2, Usp27x, Cldn6, Ppbp, Rhpn2, Pof1b, Hs3st1, Myo1f, Tnfrsf12a, Foxq1, Cmtm3, Lpar6, Rpl39l, Pcdh8,
Cubn, Fgfbp1, Cdcp1, Fhit, Sycp2, Crisp1, Pmp22, Atf3, Cited1, Ttpa, Rhob, Cpeb1, Dusp1, Notum, Myb, Inhbb, Capn3, 2410006H16Rik, Zbtb45, Fosl1, Ifitm1, Calcoco2, Cysltr1, Nanog, Slc40a1,
Map2k6, Ptgs2, Lmo4, Aire, Crb3, Slc15a1, Clic1, Zic5, Actn3, Aurkc, Reep5, Sord, Pcyt1b, Gpat2, Dsc2, Hbegf, Fndc3c1, Tgfbi, Sycp1, Lrrc2, Tcl1, Parva, Rhox5, Mpzl3, Efhd1,
Anxa1, Ly75, Csrp1, Vamp8, Prom1, Crym, Cald1, Klf6, Lhfp, Mlkl, Tmem54, Sgpl1, Grip1, Slc16a3, Zfp869, Slc47a1, Kcnk1, Jam2, Atp8b1, Rhox6, Arhgef16, Ldhb, Mras, Reep6, 2310030G06Rik,
Phf11d, Nt5dc2, Elovl4, Bhlhe22, Pdlim2, Prdm1, Radil, Manba, Crim1, Trim2, Cldn4, Ripk4, Rin1, Tchh, Gatm, Slco4c1, Prss23, Mex3b, Il33, Ptpn9, Cdhr1, Gfpt2, Dram1, H2-T13, Fgf17
